Organism: Homo sapiens
Source: Harmonizome dataset LINCS L1000 CMAP Signatures of Differentially Expressed Genes for Small Molecules
Set type: small molecule perturbation
Association: gene-small molecule associations by differential expression of gene following small molecule perturbation
Measurement: gene expression by L1000 assay

Increased expression (46):
- KCTD12 (potassium channel tetramerization domain containing 12)
- ENC1 (ectodermal-neural cortex 1)
- ADAMTS1 (ADAM metallopeptidase with thrombospondin type 1 motif 1)
- HTATIP2 (HIV-1 Tat interactive protein 2)
- RGS4 (regulator of G protein signaling 4)
- CDC20 (cell division cycle 20)
- HOPX (HOP homeobox)
- NPY (neuropeptide Y)
- TNFSF10 (TNF superfamily member 10)
- ALOX5AP (arachidonate 5-lipoxygenase activating protein)
- TUFT1 (tuftelin 1)
- PALLD (palladin, cytoskeletal associated protein)
- CLEC2B (C-type lectin domain family 2 member B)
- THBS1 (thrombospondin 1)
- WSB2 (WD repeat and SOCS box containing 2)
- SERPINB6 (serpin family B member 6)
- RNASE1 (ribonuclease A family member 1, pancreatic)
- MCL1 (MCL1 apoptosis regulator, BCL2 family member)
- VSIG4 (V-set and immunoglobulin domain containing 4)
- ALCAM (activated leukocyte cell adhesion molecule)
- CAPN2 (calpain 2)
- SLC2A5 (solute carrier family 2 member 5)
- IGKC (immunoglobulin kappa constant)
- EHF (ETS homologous factor)
- ARG2 (arginase 2)
- CDC42BPA (CDC42 binding protein kinase alpha)
- ITGAM (integrin subunit alpha M)
- POSTN (periostin)
- FCGR2B (Fc gamma receptor IIb)
- CAST (calpastatin)
- IGFBP7 (insulin like growth factor binding protein 7)
- SLC7A7 (solute carrier family 7 member 7)
- TJP2 (tight junction protein 2)
- 1060P11.3
- C5AR1 (complement C5a receptor 1)
- VCAN (versican)
- MYOF (myoferlin)
- STX3 (syntaxin 3)
- SAMSN1 (SAM domain, SH3 domain and nuclear localization signals 1)
- DEGS1 (delta 4-desaturase, sphingolipid 1)
- MS4A4A (membrane spanning 4-domains A4A)
- TUBB6 (tubulin beta 6 class V)
- RCBTB2 (RCC1 and BTB domain containing protein 2)
- CYP1B1 (cytochrome P450 family 1 subfamily B member 1)
- CDC42EP3 (CDC42 effector protein 3)
- PDLIM5 (PDZ and LIM domain 5)

Decreased expression (51):
- UGCG (UDP-glucose ceramide glucosyltransferase)
- PPP1R3C (protein phosphatase 1 regulatory subunit 3C)
- TMPRSS11E (transmembrane serine protease 11E)
- SERPIND1 (serpin family D member 1)
- CCL20 (C-C motif chemokine ligand 20)
- NR3C1 (nuclear receptor subfamily 3 group C member 1)
- CXCL12 (C-X-C motif chemokine ligand 12)
- XIST (X inactive specific transcript)
- GPC3 (glypican 3)
- GSTA1 (glutathione S-transferase alpha 1)
- GATM (glycine amidinotransferase)
- GUSBP3 (GUSB pseudogene 3)
- JADE2 (jade family PHD finger 2)
- MYLK (myosin light chain kinase)
- AGT (angiotensinogen)
- TNS1 (tensin 1)
- COL2A1 (collagen type II alpha 1 chain)
- RNASE4 (ribonuclease A family member 4)
- TMT1A (thiol methyltransferase 1A)
- CEMIP (cell migration inducing hyaluronidase 1)
- AKR1C3 (aldo-keto reductase family 1 member C3)
- PAH (phenylalanine hydroxylase)
- TCF4 (transcription factor 4)
- CDK1 (cyclin dependent kinase 1)
- SLC27A2 (solute carrier family 27 member 2)
- CEBPA (CCAAT enhancer binding protein alpha)
- H1-0 (H1.0 linker histone)
- ABCC6 (ATP binding cassette subfamily C member 6)
- HBB (hemoglobin subunit beta)
- EPS8 (EGFR pathway substrate 8, signaling adaptor)
- HMGCS1 (3-hydroxy-3-methylglutaryl-CoA synthase 1)
- COL15A1 (collagen type XV alpha 1 chain)
- ABCC5 (ATP binding cassette subfamily C member 5)
- AKR1B10 (aldo-keto reductase family 1 member B10)
- TNFRSF11B (TNF receptor superfamily member 11b)
- AUTS2 (activator of transcription and developmental regulator AUTS2)
- TNS3 (tensin 3)
- PDZK1 (PDZ domain containing 1)
- APOM (apolipoprotein M)
- DHRS2 (dehydrogenase/reductase 2)
- SERPINA1 (serpin family A member 1)
- TNC (tenascin C)
- PXMP2 (peroxisomal membrane protein 2)
- H1-10 (H1.10 linker histone)
- UBE2A (ubiquitin conjugating enzyme E2 A)
- HMGA2 (high mobility group AT-hook 2)
- AKR1C2 (aldo-keto reductase family 1 member C2)
- UBE2C (ubiquitin conjugating enzyme E2 C)
- CPE (carboxypeptidase E)
- TOP2A (DNA topoisomerase II alpha)
- AKR1C1 (aldo-keto reductase family 1 member C1)

Set: BRD-K90382497_GW-843682X_HEPG2_24_h_10_um
